Gene list: BRD-K70511574_sunitinib_A549_24_h_1.11_um
Species: Homo sapiens
Database: Harmonizome dataset LINCS L1000 CMAP Signatures of Differentially Expressed Genes for Small Molecules
Set type: small molecule perturbation
Association: gene-small molecule associations by differential expression of gene following small molecule perturbation
Measurement: gene expression by L1000 assay

Increased expression (12):
PPL CCL20 IPO13 SESN1 HBEGF CXCL1 FOSL1 GABRE TNFRSF21 H1-2 TNIP1 1060P11.3

Decreased expression (13):
AGR2, ALDH3A1, ANK3, CDK1, DTL, ERBB2, GPX2, IMPA2, LTBP1, SNAP25, TOP2A, UBE2A, UBE2C
